Organism: Homo sapiens
Source: Harmonizome dataset Tahoe Therapeutics Tahoe 100M Perturbation Atlas
Set type: drug perturbation
Association: gene-drug perturbation associations by differential expression of gene following drug perturbation
Measurement: gene expression by RNA-seq

Increased expression (100):
- IMMP2L (inner mitochondrial membrane peptidase subunit 2)
- PTPRG (protein tyrosine phosphatase receptor type G)
- RAD51B (RAD51 paralog B)
- FLNA (filamin A)
- FRMD4A (FERM domain containing 4A)
- EPB41L2 (erythrocyte membrane protein band 4.1 like 2)
- EEF2 (eukaryotic translation elongation factor 2)
- PPFIA1 (PPFI scaffold protein A1)
- DDX5 (DEAD-box helicase 5)
- EXOC4 (exocyst complex component 4)
- GPHN (gephyrin)
- MAGI3 (membrane associated guanylate kinase, WW and PDZ domain containing 3)
- SMAD3 (SMAD family member 3)
- MSI2 (musashi RNA binding protein 2)
- LSAMP (limbic system associated membrane protein)
- HNRNPA2B1 (heterogeneous nuclear ribonucleoprotein A2/B1)
- PRELID2 (PRELI domain containing 2)
- CAMTA1 (calmodulin binding transcription activator 1)
- HSPA8 (heat shock protein family A (Hsp70) member 8)
- RNF213 (ring finger protein 213)
- ABTB2 (ankyrin repeat and BTB domain containing 2)
- HIVEP2 (HIVEP zinc finger 2)
- SEPTIN9 (septin 9)
- AGAP1 (ArfGAP with GTPase domain, ankyrin repeat and PH domain 1)
- POLR2A (RNA polymerase II subunit A)
- CTNNA1 (catenin alpha 1)
- GBE1 (1,4-alpha-glucan branching enzyme 1)
- PTPRM (protein tyrosine phosphatase receptor type M)
- LRMDA (leucine rich melanocyte differentiation associated)
- DSCAM (DS cell adhesion molecule)
- BTAF1 (B-TFIID TATA-box binding protein associated factor 1)
- NEDD4L (NEDD4 like E3 ubiquitin protein ligase)
- PRKCE (protein kinase C epsilon)
- FBXW7 (F-box and WD repeat domain containing 7)
- MKLN1 (muskelin 1)
- TUSC3 (tumor suppressor candidate 3)
- ASAP1 (ArfGAP with SH3 domain, ankyrin repeat and PH domain 1)
- SLC39A11 (solute carrier family 39 member 11)
- TRIP12 (thyroid hormone receptor interactor 12)
- SFTPA2 (surfactant protein A2)
- TCF20 (transcription factor 20)
- XRCC6 (X-ray repair cross complementing 6)
- CXCL8 (C-X-C motif chemokine ligand 8)
- TXNRD1 (thioredoxin reductase 1)
- NFE2L1 (NFE2 like bZIP transcription factor 1)
- MED13 (mediator complex subunit 13)
- CANX (calnexin)
- ARL15 (ARF like GTPase 15)
- SOD2 (superoxide dismutase 2)
- KLHL29 (kelch like family member 29)
- MDGA2 (MAM domain containing glycosylphosphatidylinositol anchor 2)
- PCLO (piccolo presynaptic cytomatrix protein)
- IPO7 (importin 7)
- EPS8 (EGFR pathway substrate 8, signaling adaptor)
- PEAK1 (pseudopodium enriched atypical kinase 1)
- CD109 (CD109 molecule)
- SENP5 (SUMO specific peptidase 5)
- EIF4H (eukaryotic translation initiation factor 4H)
- TPTEP2-CSNK1E (TPTEP2-CSNK1E readthrough)
- GLS2 (glutaminase 2)
- ITPR1 (inositol 1,4,5-trisphosphate receptor type 1)
- PARP14 (poly(ADP-ribose) polymerase family member 14)
- CTNNA2 (catenin alpha 2)
- MAN1A2 (mannosidase alpha class 1A member 2)
- HMGA2 (high mobility group AT-hook 2)
- RUNX1 (RUNX family transcription factor 1)
- UBR4 (ubiquitin protein ligase E3 component n-recognin 4)
- KAZN (kazrin, periplakin interacting protein)
- BRIP1 (BRCA1 interacting DNA helicase 1)
- FER (FER tyrosine kinase)
- IGF1R (insulin like growth factor 1 receptor)
- RPTOR (regulatory associated protein of MTOR complex 1)
- AFF3 (ALF transcription elongation factor 3)
- ABL2 (ABL proto-oncogene 2, non-receptor tyrosine kinase)
- ZBTB20 (zinc finger and BTB domain containing 20)
- EIF4G2 (eukaryotic translation initiation factor 4 gamma 2)
- DIAPH1 (diaphanous related formin 1)
- TAS2R14 (taste 2 receptor member 14)
- OGT (O-linked N-acetylglucosamine (GlcNAc) transferase)
- DIP2C (DIP2 acetate--CoA ligase C (putative))
- HDAC4 (histone deacetylase 4)
- TFRC (transferrin receptor)
- MEIS2 (Meis homeobox 2)
- IGFN1 (immunoglobulin like and fibronectin type III domain containing 1)
- OGA (O-GlcNAcase)
- CTTN (cortactin)
- ZNF638 (zinc finger protein 638)
- FAM219A (family with sequence similarity 219 member A)
- HERC4 (HECT and RLD domain containing E3 ubiquitin protein ligase 4)
- TRPC4AP (transient receptor potential cation channel subfamily C member 4 associated protein)
- ATP13A3 (ATPase 13A3)
- ATF6 (activating transcription factor 6)
- CCDC47 (coiled-coil domain containing 47)
- SIPA1L1 (signal induced proliferation associated 1 like 1)
- CTNNB1 (catenin beta 1)
- ZC3H12B (zinc finger CCCH-type containing 12B)
- CADM1 (cell adhesion molecule 1)
- EIF4G1 (eukaryotic translation initiation factor 4 gamma 1)
- FNIP1 (folliculin interacting protein 1)
- KDM4C (lysine demethylase 4C)

Decreased expression (100):
- VIM (vimentin)
- GAPDH (glyceraldehyde-3-phosphate dehydrogenase)
- MT2A (metallothionein 2A)
- FN1 (fibronectin 1)
- FTL (ferritin light chain)
- RPS3 (ribosomal protein S3)
- TMSB10 (thymosin beta 10)
- RPS6 (ribosomal protein S6)
- PABPC1 (poly(A) binding protein cytoplasmic 1)
- PHLDA1 (pleckstrin homology like domain family A member 1)
- RPL35A (ribosomal protein L35a)
- LDHA (lactate dehydrogenase A)
- EIF1 (eukaryotic translation initiation factor 1)
- GOLGA4 (golgin A4)
- RPLP1 (ribosomal protein lateral stalk subunit P1)
- POTEF (POTE ankyrin domain family member F)
- PTMA (prothymosin alpha)
- MT1X (metallothionein 1X)
- HMGA1 (high mobility group AT-hook 1)
- CENPF (centromere protein F)
- ERO1A (endoplasmic reticulum oxidoreductase 1 alpha)
- RPL23 (ribosomal protein L23)
- RACK1 (receptor for activated C kinase 1)
- SPARC (secreted protein acidic and cysteine rich)
- ENO1 (enolase 1)
- RPS8 (ribosomal protein S8)
- SERPINE2 (serpin family E member 2)
- PTPN12 (protein tyrosine phosphatase non-receptor type 12)
- NUCKS1 (nuclear casein kinase and cyclin dependent kinase substrate 1)
- MAP1LC3B (microtubule associated protein 1 light chain 3 beta)
- TM4SF1 (transmembrane 4 L six family member 1)
- FNDC3B (fibronectin type III domain containing 3B)
- MARCKS (myristoylated alanine rich protein kinase C substrate)
- IGFBP3 (insulin like growth factor binding protein 3)
- S100A9 (S100 calcium binding protein A9)
- PFKFB4 (6-phosphofructo-2-kinase/fructose-2,6-biphosphatase 4)
- ANGPTL4 (angiopoietin like 4)
- SERPINA3 (serpin family A member 3)
- CALM1 (calmodulin 1)
- TENM1 (teneurin transmembrane protein 1)
- B2M (beta-2-microglobulin)
- RPL34 (ribosomal protein L34)
- NDRG1 (N-myc downstream regulated 1)
- FRMD5 (FERM domain containing 5)
- IGF2BP2 (insulin like growth factor 2 mRNA binding protein 2)
- RPS16 (ribosomal protein S16)
- RPL36 (ribosomal protein L36)
- TPM4 (tropomyosin 4)
- S100A6 (S100 calcium binding protein A6)
- RPS13 (ribosomal protein S13)
- KMT2E (lysine methyltransferase 2E (inactive))
- AKAP12 (A-kinase anchoring protein 12)
- WDR45B (WD repeat domain 45B)
- LOC112694756 (uncharaterized LOC112694756)
- RPL12 (ribosomal protein L12)
- RPS21 (ribosomal protein S21)
- RPS27A (ribosomal protein S27a)
- BNIP3L (BCL2 interacting protein 3 like)
- ACTG1 (actin gamma 1)
- RPL37A (ribosomal protein L37a)
- IFI6 (interferon alpha inducible protein 6)
- LITAF (lipopolysaccharide induced TNF factor)
- HILPDA (hypoxia inducible lipid droplet associated)
- RNF145 (ring finger protein 145)
- TOP2A (DNA topoisomerase II alpha)
- RPL19 (ribosomal protein L19)
- ATP2B4 (ATPase plasma membrane Ca2+ transporting 4)
- KTN1 (kinectin 1)
- RPS17 (ribosomal protein S17)
- PFN1 (profilin 1)
- SETD5 (SET domain containing 5)
- LGALS1 (galectin 1)
- RPS14 (ribosomal protein S14)
- S100A10 (S100 calcium binding protein A10)
- UBC (ubiquitin C)
- HMMR (hyaluronan mediated motility receptor)
- SQSTM1 (sequestosome 1)
- PTP4A2 (protein tyrosine phosphatase 4A2)
- SOX10 (SRY-box transcription factor 10)
- RPLP0 (ribosomal protein lateral stalk subunit P0)
- IFITM3 (interferon induced transmembrane protein 3)
- RPS12 (ribosomal protein S12)
- RPLP2 (ribosomal protein lateral stalk subunit P2)
- INPP5F (inositol polyphosphate-5-phosphatase F)
- RPL31 (ribosomal protein L31)
- MSN (moesin)
- SKIC3 (SKI3 subunit of superkiller complex)
- LINGO2 (leucine rich repeat and Ig domain containing 2)
- ARPC1B (actin related protein 2/3 complex subunit 1B)
- RPS23 (ribosomal protein S23)
- ENO2 (enolase 2)
- ANKRD1 (ankyrin repeat domain 1)
- RPL11 (ribosomal protein L11)
- WDPCP (WD repeat containing planar cell polarity effector)
- PLAUR (plasminogen activator, urokinase receptor)
- RHOA (ras homolog family member A)
- DDIT4 (DNA damage inducible transcript 4)
- KLF6 (KLF transcription factor 6)
- SERPINE1 (serpin family E member 1)
- TUBB (tubulin beta class I)

Set: Doxorubicin (hydrochloride)_SK-MEL-2
Doxorubicin (hydrochloride) perturbation in SK-MEL-2 cell line (Tahoe Therapeutics)
